# CPC002 HA1E 6H-sib 1757-10.0

Organism: Homo sapiens
Source: Enrichr library LINCS L1000 Chem Pert
Set type: genes differentially expressed after treatment with a drug or compound
Resource: https://clue.io/

Up-regulated or higher (99):
DUSP3, DPF2, PKLR, OTUB1, SIGLEC8, MAU2, HTR3A, MEIS3P1, ARHGEF6, TSPYL4, PLCE1, NPEPL1, NR2F6, KAT7, CEP104, PNLIPRP2, NRF1, ISL1, ADAMTS8, NPBWR2, IFNAR1, COCH, DUSP11, MAP3K3, HNRNPDL,
HNRNPM, ADGRG1, NPM1, NBR1, APOA1, REEP4, ABCC4, RFX1, NR0B1, ITGB3, SNHG20, APOOL, CREB3L1, EPHX2, NOX4, RARB, ZNRF4, INPP5B, ASPH, PRY, CDK10, CCND2, DOCK9, HHLA1, DUSP1,
MIS18A, PMP22, ST3GAL6, RASL10A, ZNHIT6, EPS8, TGFBR2, PMPCA, ADK, ATP6V1E1, KHDRBS3, EPM2A, NR0B2, ABCC6, GNAI3, GNA11, CALU, TSPAN6, PLEKHH3, CIB2, ZNF839, CPD, SNTB2, ACO2, HTR5A,
WSB2, AGK, TCP10L3, OGT, EDA, KCNA2, MYCBP, MCOLN1, ABHD2, WNT7A, SPICE1, SQOR, MROH9, ORC1, BAZ2A, CALCRL, KLC2, FAM234B, MLLT10, LMO4, DPT, VIPAS39, DCTD, BMP8A

Down-regulated or lower (57):
- MAPKAPK2 (MAPK activated protein kinase 2)
- GATA3 (GATA binding protein 3)
- CPEB1 (cytoplasmic polyadenylation element binding protein 1)
- PTPN1 (protein tyrosine phosphatase non-receptor type 1)
- GFRA3 (GDNF family receptor alpha 3)
- FAHD2A (fumarylacetoacetate hydrolase domain containing 2A)
- CACNA1A (calcium voltage-gated channel subunit alpha1 A)
- MPC1 (mitochondrial pyruvate carrier 1)
- MMP1 (matrix metallopeptidase 1)
- PPBP (pro-platelet basic protein)
- BBS4 (Bardet-Biedl syndrome 4)
- DAPK2 (death associated protein kinase 2)
- MACF1 (microtubule actin crosslinking factor 1)
- CDK7 (cyclin dependent kinase 7)
- ARL3 (ARF like GTPase 3)
- LRP10 (LDL receptor related protein 10)
- TPM1 (tropomyosin 1)
- GRB10 (growth factor receptor bound protein 10)
- CCL8 (C-C motif chemokine ligand 8)
- COL6A1 (collagen type VI alpha 1 chain)
- COQ8A (coenzyme Q8A)
- CRY2 (cryptochrome circadian regulator 2)
- TRPM3 (transient receptor potential cation channel subfamily M member 3)
- EIF3H (eukaryotic translation initiation factor 3 subunit H)
- APRT (adenine phosphoribosyltransferase)
- CDKN1A (cyclin dependent kinase inhibitor 1A)
- KNG1 (kininogen 1)
- RECK (reversion inducing cysteine rich protein with kazal motifs)
- EDNRA (endothelin receptor type A)
- DPY19L2P2 (DPY19L2 pseudogene 2)
- ASAP3 (ArfGAP with SH3 domain, ankyrin repeat and PH domain 3)
- TIPARP (TCDD inducible poly(ADP-ribose) polymerase)
- CAPZB (capping actin protein of muscle Z-line subunit beta)
- CPE (carboxypeptidase E)
- CIAPIN1 (cytokine induced apoptosis inhibitor 1)
- PTPRK (protein tyrosine phosphatase receptor type K)
- FYN (FYN proto-oncogene, Src family tyrosine kinase)
- ATP2A3 (ATPase sarcoplasmic/endoplasmic reticulum Ca2+ transporting 3)
- CHRNA4 (cholinergic receptor nicotinic alpha 4 subunit)
- PHGDH (phosphoglycerate dehydrogenase)
- ITIH4 (inter-alpha-trypsin inhibitor heavy chain 4)
- CEACAM8 (CEA cell adhesion molecule 8)
- BABAM2 (BRISC and BRCA1 A complex member 2)
- NUS1P3 (NUS1 pseudogene 3)
- EPHB1 (EPH receptor B1)
- TP53BP1 (tumor protein p53 binding protein 1)
- ATP6V0D1 (ATPase H+ transporting V0 subunit d1)
- DSG2 (desmoglein 2)
- CDC40 (cell division cycle 40)
- ANXA7 (annexin A7)
- H3C11 (H3 clustered histone 11)
- CTNNA1 (catenin alpha 1)
- KLHL21 (kelch like family member 21)
- ANKRA2 (ankyrin repeat family A member 2)
- PRKACA (protein kinase cAMP-activated catalytic subunit alpha)
- CSTF1 (cleavage stimulation factor subunit 1)
- GALE (UDP-galactose-4-epimerase)
